Organism: Homo sapiens
Source: Enrichr library LINCS L1000 Chem Pert
Set type: genes differentially expressed after treatment with a drug or compound
Resource: https://clue.io/

Up-regulated or higher (108):
TANK, KIF15, CLN3, DDX28, ABCA4, ARHGEF3, APOOL, CIZ1, AK2, GTF2H3, DUSP5, FLJ42627, ATP2A3, TMEM258, NTRK2, TJAP1, BBX, PTMA, PRG4, HNRNPM, IL13RA1, C6orf62, ANKRD12, ITGB6, IGHM,
HACL2, GNAI3, CBLL1, NOX4, NEU2, NR0B2, SIRT3, AP2S1, UTP14A, PLCE1, RHOV, HMGA2, DTNA, CEP104, ANK1, CCL25, RNH1, REG1CP, CPD, ADH5, BIRC2, C5, FAM168B, CEP76, HADH,
UGT8, TMEM97, DERA, PAX4, MMP1, MELK, HSPH1, PTK2B, HAVCR1, GRN, HIGD1B, ALOX5AP, CTF1, TFDP1, ITGB5, PSMA2, GAPDH, EP300, SASH3, DCAF11, GRWD1, NRTN, HSP90B1, HDGFL3, NKAPD1,
BSPRY, ARHGAP19, PAX8, BAG3, OR1D2, DICER1, VWA7, FBXL12, MED12, SMC1A, CLTA, ZNF586, DMTN, EPOR, DGCR11, DR1, NPTN, APOE, NMT1, NOTCH1, TLCD3A, HNF4G, OR10H2, HOMER2, HIGD2A,
EDA, ERG, RAB2A, PPP1R17, STIMATE, CD81, ARID1A, DDX52

Down-regulated or lower (121):
- AAK1 (AP2 associated kinase 1)
- ABCD2 (ATP binding cassette subfamily D member 2)
- ACAT1 (acetyl-CoA acetyltransferase 1)
- ACO2 (aconitase 2)
- ACOT7 (acyl-CoA thioesterase 7)
- ACOX1 (acyl-CoA oxidase 1)
- ACTL8 (actin like 8)
- ADAM3A (ADAM metallopeptidase domain 3A (pseudogene))
- AFM (afamin)
- AGBL2 (AGBL carboxypeptidase 2)
- ALDH7A1 (aldehyde dehydrogenase 7 family member A1)
- ALDOA (aldolase, fructose-bisphosphate A)
- APC (APC regulator of Wnt signaling pathway)
- APOC2 (apolipoprotein C2)
- APOC4 (apolipoprotein C4)
- APOOL (apolipoprotein O like)
- APPBP2 (amyloid beta precursor protein binding protein 2)
- ARHGAP25 (Rho GTPase activating protein 25)
- ARL1 (ARF like GTPase 1)
- ARPC2 (actin related protein 2/3 complex subunit 2)
- ASGR2 (asialoglycoprotein receptor 2)
- ASXL2 (ASXL transcriptional regulator 2)
- ATF6 (activating transcription factor 6)
- ATP2B1 (ATPase plasma membrane Ca2+ transporting 1)
- ATP6V0C (ATPase H+ transporting V0 subunit c)
- ATP6V1D (ATPase H+ transporting V1 subunit D)
- BAD (BCL2 associated agonist of cell death)
- BCAT1 (branched chain amino acid transaminase 1)
- BCL7A (BAF chromatin remodeling complex subunit BCL7A)
- BRCA2 (BRCA2 DNA repair associated)
- BRF2 (BRF2 general transcription factor IIIB subunit)
- BTC (betacellulin)
- CACNA1I (calcium voltage-gated channel subunit alpha1 I)
- CACNB1 (calcium voltage-gated channel auxiliary subunit beta 1)
- CAMLG (calcium modulating ligand)
- CCL18 (C-C motif chemokine ligand 18)
- CCL5 (C-C motif chemokine ligand 5)
- CCT8 (chaperonin containing TCP1 subunit 8)
- CD63 (CD63 molecule)
- CD8B (CD8 subunit beta)
- CDC45 (cell division cycle 45)
- CEP135 (centrosomal protein 135)
- CHRNE (cholinergic receptor nicotinic epsilon subunit)
- CISD1 (CDGSH iron sulfur domain 1)
- CLDN11 (claudin 11)
- CLEC1B (C-type lectin domain family 1 member B)
- CLINT1 (clathrin interactor 1)
- COBLL1 (cordon-bleu WH2 repeat protein like 1)
- COL6A1 (collagen type VI alpha 1 chain)
- COPB2 (coat protein complex I subunit beta 2)
- CPNE3 (copine 3)
- CPSF7 (cleavage and polyadenylation specific factor 7)
- CSH1 (chorionic somatomammotropin hormone 1)
- CSNK1G1 (casein kinase 1 gamma 1)
- CTAG2 (cancer/testis antigen 2)
- CTSE (cathepsin E)
- CYP21A2 (cytochrome P450 family 21 subfamily A member 2)
- CYP2A7 (cytochrome P450 family 2 subfamily A member 7)
- DAB1 (DAB adaptor protein 1)
- DAXX (death domain associated protein)
- DCLK2 (doublecortin like kinase 2)
- DDX3X (DEAD-box helicase 3 X-linked)
- DENND3 (DENN domain containing 3)
- DHRS9 (dehydrogenase/reductase 9)
- DKFZP434A062 (uncharacterized LOC26102)
- DKK3 (dickkopf Wnt signaling pathway inhibitor 3)
- DNAH3 (dynein axonemal heavy chain 3)
- DNAJB12 (DnaJ heat shock protein family (Hsp40) member B12)
- DNASE1L1 (deoxyribonuclease 1 like 1)
- DOC2B (double C2 domain beta)
- DPT (dermatopontin)
- DTNB (dystrobrevin beta)
- DYNLL1 (dynein light chain LC8-type 1)
- EGFR (epidermal growth factor receptor)
- EIF2B1 (eukaryotic translation initiation factor 2B subunit alpha)
- EIF5B (eukaryotic translation initiation factor 5B)
- ENPP1 (ectonucleotide pyrophosphatase/phosphodiesterase 1)
- ESS2 (ess-2 spliceosome associated protein)
- EVC (EvC ciliary complex subunit 1)
- FAM117A (family with sequence similarity 117 member A)
- FAM13A (family with sequence similarity 13 member A)
- FBRS (fibrosin)
- FGA (fibrinogen alpha chain)
- FXYD5 (FXYD domain containing ion transport regulator 5)
- GCNT3 (glucosaminyl (N-acetyl) transferase 3, mucin type)
- GNAS (GNAS complex locus)
- GNRHR (gonadotropin releasing hormone receptor)
- H2BC5 (H2B clustered histone 5)
- HADHA (hydroxyacyl-CoA dehydrogenase trifunctional multienzyme complex subunit alpha)
- HAND2 (heart and neural crest derivatives expressed 2)
- HCN2 (hyperpolarization activated cyclic nucleotide gated potassium and sodium channel 2)
- HDAC6 (histone deacetylase 6)
- HLA-DRB6 (major histocompatibility complex, class II, DR beta 6 (pseudogene))
- KIF14 (kinesin family member 14)
- LHX2 (LIM homeobox 2)
- LINC00652 (long independently transcribed non-coding RNA 652)
- LPGAT1 (lysophosphatidylglycerol acyltransferase 1)
- LRRC15 (leucine rich repeat containing 15)
- LYRM1 (LYR motif containing 1)
- MAPKAPK2 (MAPK activated protein kinase 2)
- NOS2 (nitric oxide synthase 2)
- NPC1 (NPC intracellular cholesterol transporter 1)
- NUS1P3 (NUS1 pseudogene 3)
- OXA1L (OXA1L mitochondrial inner membrane insertase)
- PDE4DIP (phosphodiesterase 4D interacting protein)
- PIK3R4 (phosphoinositide-3-kinase regulatory subunit 4)
- POP4 (POP4 ribonuclease P/MRP subunit)
- PPAT (phosphoribosyl pyrophosphate amidotransferase)
- RAB11B (RAB11B, member RAS oncogene family)
- RAB11FIP2 (RAB11 family interacting protein 2)
- RAB31 (RAB31, member RAS oncogene family)
- RECK (reversion inducing cysteine rich protein with kazal motifs)
- RPN1 (ribophorin I)
- RUVBL1 (RuvB like AAA ATPase 1)
- RXYLT1 (ribitol xylosyltransferase 1)
- SIRAL2 (SIR2 antiphage like 2)
- SLC75A1 (solute carrier family 75 member 1)
- SOX11 (SRY-box transcription factor 11)
- STAT5B (signal transducer and activator of transcription 5B)
- SYPL1 (synaptophysin like 1)
- TXNRD1 (thioredoxin reductase 1)

Gene list: CPC010 HA1E 6H-BRD-A18725729-10.0
